Organism: Homo sapiens
Source: Enrichr library LINCS L1000 Chem Pert
Set type: genes differentially expressed after treatment with a drug or compound
Resource: https://clue.io/

Up-regulated or higher (84):
- ADK (adenosine kinase)
- AICDA (activation induced cytidine deaminase)
- AKAP13 (A-kinase anchoring protein 13)
- AKAP8 (A-kinase anchoring protein 8)
- ANK1 (ankyrin 1)
- ARFIP2 (ARF interacting protein 2)
- ARHGAP25 (Rho GTPase activating protein 25)
- ARHGEF16 (Rho guanine nucleotide exchange factor 16)
- ARL2BP (ARF like GTPase 2 binding protein)
- ASB8 (ankyrin repeat and SOCS box containing 8)
- ATAD2 (ATPase family AAA domain containing 2)
- ATP2A3 (ATPase sarcoplasmic/endoplasmic reticulum Ca2+ transporting 3)
- AURKA (aurora kinase A)
- B9D2 (B9 domain containing 2)
- CALU (calumenin)
- CD53 (CD53 molecule)
- CD55 (CD55 molecule (Cromer blood group))
- CD84 (CD84 molecule)
- CDKN1B (cyclin dependent kinase inhibitor 1B)
- CENPN (centromere protein N)
- CEP104 (centrosomal protein 104)
- CEP85 (centrosomal protein 85)
- CHRD (chordin)
- COCH (cochlin)
- COX7B (cytochrome c oxidase subunit 7B)
- CTTN (cortactin)
- DDX19A (DEAD-box helicase 19A)
- DNAJC9 (DnaJ heat shock protein family (Hsp40) member C9)
- FRMPD4 (FERM and PDZ domain containing 4)
- FUT9 (fucosyltransferase 9)
- FZD1 (frizzled class receptor 1)
- GABBR2 (gamma-aminobutyric acid type B receptor subunit 2)
- GADD45B (growth arrest and DNA damage inducible beta)
- GLRX (glutaredoxin)
- GPR135 (G protein-coupled receptor 135)
- GUF1 (GTP binding elongation factor GUF1)
- H2BC8 (H2B clustered histone 8)
- HEATR1 (HEAT repeat containing 1)
- HNRNPA3 (heterogeneous nuclear ribonucleoprotein A3)
- HOXA2 (homeobox A2)
- ID3 (inhibitor of DNA binding 3)
- ID4 (inhibitor of DNA binding 4)
- IDH3A (isocitrate dehydrogenase (NAD(+)) 3 catalytic subunit alpha)
- IGF2R (insulin like growth factor 2 receptor)
- IGFALS (insulin like growth factor binding protein acid labile subunit)
- IGFBP1 (insulin like growth factor binding protein 1)
- IGFBP6 (insulin like growth factor binding protein 6)
- IMPDH1 (inosine monophosphate dehydrogenase 1)
- ING1 (inhibitor of growth family member 1)
- KAZN (kazrin, periplakin interacting protein)
- KBTBD11 (kelch repeat and BTB domain containing 11)
- KCNA1 (potassium voltage-gated channel subfamily A member 1)
- KCNK5 (potassium two pore domain channel subfamily K member 5)
- KIFC3 (kinesin family member C3)
- KRT31 (keratin 31)
- MEIS3P1 (Meis homeobox 3 pseudogene 1)
- MOCS2 (molybdenum cofactor synthesis 2)
- NAV2 (neuron navigator 2)
- NBR1 (NBR1 autophagy cargo receptor)
- NCAPD2 (non-SMC condensin I complex subunit D2)
- NOX4 (NADPH oxidase 4)
- NPM1 (nucleophosmin 1)
- NR2F6 (nuclear receptor subfamily 2 group F member 6)
- NRG2 (neuregulin 2)
- NUDT21 (nudix hydrolase 21)
- OLFML2B (olfactomedin like 2B)
- OPRPN (opiorphin prepropeptide)
- P2RY2 (purinergic receptor P2Y2)
- PAX4 (paired box 4)
- PID1 (phosphotyrosine interaction domain containing 1)
- PLCB3 (phospholipase C beta 3)
- PPFIBP2 (PPFIB scaffold protein 2)
- PPIA (peptidylprolyl isomerase A)
- PPP4C (protein phosphatase 4 catalytic subunit)
- PRLR (prolactin receptor)
- PRNP (prion protein (Kanno blood group))
- PRPF18 (pre-mRNA processing factor 18)
- PTPN1 (protein tyrosine phosphatase non-receptor type 1)
- RACGAP1 (Rac GTPase activating protein 1)
- RCVRN (recoverin)
- RETREG2 (reticulophagy regulator family member 2)
- SLC35A1 (solute carrier family 35 member A1)
- TWF2 (twinfilin actin binding protein 2)
- UCP3 (uncoupling protein 3)

Down-regulated or lower (72):
HNRNPL, CENPC, HNRNPH2, TIMM9, NFKBIA, DOK2, TM9SF3, EIF2AK1, ESS2, HPRT1, AP3S2, IQGAP1, PPP1R13B, ARHGAP33, CASKIN2, AQP5, MIF, COG7, GULP1, HLF, CLIC4, STMN1, MAP2K2, ANKRA2, CTF1,
DENR, IKBKB, ABHD17A, FAM13B, CEP83, CLDN18, KYAT3, CYLD, BICD2, GOLT1B, ZMIZ1, KDM5A, GART, AMZ2, ECD, WASHC3, CDH3, NALF2, CUL4B, AHNAK, RALGDS, CCL5, HBB, CETN1, CCDC85C,
CISD1, SMC4, HSF1, HOXA11, CALCOCO1, AMT, BNC2, CMA1, HSPA1A, EVL, CDC40, FAM13A, ADAM22, BMP7, PKLR, CCND3, HLTF, FZD7, AQP1, GDI2, GZMA, MELK

Gene set: CPC006 HT115 6H-phenothiazine-10.0
